# Mmp7 KO mouse GSE7957 sample 2747

Organism: Mus musculus
Source: Enrichr library Gene Perturbations from GEO
Set type: genes differentially expressed after knockdown, knockout, mutation or overexpression of the named gene
Resource: http://www.ncbi.nlm.nih.gov/geo/

Up-regulated or higher (189):
Ovol1, Laptm4a, Spata25, Saa3, B830032F12, Thbs1, Trim10, Rtn1, Rps6kc1, Ccdc92, Gm20346, Nkg7, Tmem216, Ankrd2, Hnrnpf, Mfap2, Ccdc183, Zfp386, Cfap52, Tmt1a3, Fgfr3, Txndc16, 5430414B12Rik, Asb9, Psors1c2,
Gorasp2, Txndc5, Fam171a1, Lmcd1, Extl2, Has1, Bsg, Ctnnb1, Trim40, Il1f10, Myl7, Myb, Trp53rkb, Gpr15lg, Elmod2, Lox, M6pr, Brd10, Garin1b, Defa31, Dusp14, Sprr2f, Clcn1, Gm2192, 9030407P20Rik,
Apcs, Gm13446, Scnn1g, Srsf5, H2ac25, Mr1, Hdc, Dnah5, Vmn1r44, C2, Tmem45b, Id4, Sptssb, Nat1, 1500015A07Rik, Nmur1, Speer4f1, C130075A20Rik, Il31ra, Txnip, Muc2, Mier3, Aqp4, Nlrp5, Gpr155,
Nup210l, Cldn8, Morn3, Fgfr2, Rab18, Avpr2, Slc22a5, AU021092, Ntaq1, Klra18, Flnc, Higd1c, Ccn2, Fbp2, Ckmt1, Hes1, Scgb3a2, A330043J11Rik, St3gal4, Sertad4, 4933417O13Rik, Vat1l, Siglece, Fosb, Zfp868,
Gm16136, Ap5s1, Trf, B3GNT1, C78282, Hmgb1l, Chst12, Als2cl, Cited1, Hes6, Nr4a1, Plch1, Erln, Grik5, Popdc2, Ascl3, H3c2, D830039M14Rik, Mtfr2, Ift70b, Gnptab, Slc6a14, Pax5, Psap, Slc16a7,
Tcl1b4, Itpripl1, D15Wsu126e, Slitrk6, Ahcyl1, Tspyl1, Map3k8, Cyp2c37, Mpo, Cxcl1, Madcam1, Serpinb11, Ca9, Sncb, 5530400C23Rik, Steap4, Tmem114, Pnldc1, BC021614, Net1, Map3k6, Egr3, Magea4, 9130015G15Rik, Egr2,
Lrrc26, Ppp1r10, Irgm1, Gm17227, Arf2, Pik3r1, GM10114, Slc36a2, Npy, Hdac8, Dnaaf19, Zdbf2, Mettl27, Zfp869, Mamld1, 4933428M09Rik, Nfkbid, Nbr1, Tiaf2, Edn2, Msantd5f10, Trhr2, Gm3579, Gpd1l, Asap3,
C030015D19Rik, Irs1, Gm8801, Tmbim4, Tyro3, Med27, Tmt1a2, Rin2, 1700018M17Rik, Dcaf17, Tbx6, Spag4, Ncoa4-ps, Serpinb2

Down-regulated or lower (411):
1110038B12Rik, 1200015M12Rik, 1500002K03Rik, 1700007L15Rik, 2310007O11Rik, 2310061G22Rik, 2410002F23Rik, 2410006H16Rik, 2610005L07Rik, 2610008E11Rik, 2610028L16Rik, 3930401B19Rik, 4633401B06Rik, 4833438C02Rik, 5830408B19Rik, 6820431F20Rik, 9030425P06Rik, 9530029O12Rik, 9630010G10Rik, 9930031P18Rik, A130040M12Rik, A430102J17Rik, A430108E01RIK, A930035D04Rik, Aaas,
Ablim3, Acbd6, Adamtsl5, Agrp, AI845619, Akr1b8, Ankub1, Anxa10, Apbb3, Apobec1, Apoe, Areg, Arl5b, Arrdc4, Artn, Arv1, Bnc1, Asns, B130021B11Rik, B230214O09Rik, Bambi, BB182297, BC052040, Bcl2a1d, Bclaf3,
Bex1, Bex2, Bhlhb9, Bicra, Birc5, Bmp2k, Bnip1, Bnipl, C1qa, C1qb, C1qc, C79946, C9orf72, Cacnb3, Calcb, Card19, Carm1, Ccdc24, Ccdc59, Ccdc71l, Ccdc80, Cckar, Ccl3, Ccl4, Ccl5,
Cd68, Cd74, Cdca8, Cdkn2b, Cdr2, Chac1, Chrnb1, Ckap2, Cldn25, Clec2d, Clec4n, Clec7a, Clk3, Cmtm3, Cnn2, Col17a1, Col4a4, Cox6b2, Cryab, Csf1r, Csrnp2, Cst6, Ctdp1, Ctse, Ctss,
Cxcl15, Cxcl3, Cygb, Cyp3a13, D130051D11Rik, D19Ertd409e, D230019N24Rik, Dapl1, Dcaf10, Dcun1d3, Ddit4, Dennd2c, Dhcr7, Diaph2, Diaph3, Dkc1, Dlgap4, Dnmt3a, Dusp1, Dusp4, E130110O22Rik, E330018D03RIK, Entpd3, Ereg, Erich6,
Esco1, Ezh2, Fabp5, Fam110c, Fam20c, Fblim1, Fcer1g, Fcgr3, Fermt3, Fgd6, Flvcr2, Fosl1, Foxq1, Frk, Fstl1, G730007D18Rik, Gadd45a, Gadd45g, Gas2l3, Gbp6, Gclc, Gdf15, Gimap9, Gjb2, Gm14326,
GM20120, GM20309, Gm3373, GM3601, Gm4354, Gm5589, Gm7536, Gm8096, Gpbp1, Gprc5b, Gprin3, Gramd1a, Gsta1, Gsta2, Gtf2f2, Gtf2h1, Gucd1, H2-Aa, H2-Eb1, H60c, Hacd4, Hdac6, Hebp1, Hivep1, Hmga1b,
Hmox1, Hoxb5, Hoxb6, Hs6st1, Hspa1a, Hspa1b, Hspb1, Htra1, Ifi211, Ifi44, Ifit3, Igf2bp2, Il18, Il1a, Il1b, Il33, Il6, Insig1, Iqschfp, Irf2, Itfg2, Kank2, Kctd6, Klhl23, Krt85,
Lgals1, Lilrb4a, LOC100047957, LOC100503966, LOC497255, LOC75771, Lpar3, Lpl, Lrrc8c, Lrrc8d, Ly6d, Ly6i, Ly86, Lyzl4, Macc1, Maff, Mafg, Magohb, Malat1, Malt1, Manba, Mbd6, Mctp2, Medag, Mgp,
Mirlet7d, Mki67, Mmp12, Mmp23, Mpeg1, Mrm1, Mterf1a, Mthfd2, Mtrf1l, Muc16, Mx1, Naa16, Nab2, Ndrg1, Nectin2, Nexn, Nfkbia, Nfkbiz, Niban1, Noct, Ntpcr, Nxt2, Oaf, Oasl1, Olfm4,
Optn, Id3, Orc2, Osgin1, Osr1, Pam, Paqr3, Parp8, Pbx3, Pcdh1, Pdcd2l, Pdk4, Phf13, Phlda1, Pim1, Pkhd1, Plk3, Pmvk, Pold2, Pparg, Ppfia3, Ppp1r14a, Ppp1r3d, Prdm1, Procr,
Prrg4, Prss22, Psg28, Ptbp3, Pthlh, Rab11fip5, Rab27b, Rab30, Rab34, Rab5c, Raet1a, Rap2b, Raph1, Rasl10a, Rbak, Rbp1, Rel, Relb, Rell1, Rev1, Rfc4, Rgn, Rmi2, Rnd2, Rnf113a2,
Rnf183, Rnf208, Rnu7, Rrp8, Runx2, S100g, Samd12, Saxo5, Scaper, Scd1, Sdad1, Sdc4, Sema4b, Sema4c, Serpinh1, Sgo2a, Spp1, Shisa4, Siah1b, Slc15a3, Slc16a12, Slc1a4, Slc22a4, Slc25a23, Slc25a28,
Slc2a1, Slc2a6, Slc3a2, Slc4a1ap, Slc7a11, Slco1a5, Slpi, Smad3, Smagp, Snhg1, Snhg12, Snhg17, Snhg3, Snord104, Spc25, Sprr2a1, Srgn, Stbd1, Stc2, Stmn1, Stra6, Styk1, Supt16, Taf3, Taf5,
Tatdn2, Tent5a, Tet2, Tex10, Thrap3, Timp3, Tinag, Tjap1, Tlcd3a, Tmcc3, Tmem250, Tmprss13, Tmsb15l, Tnf, Tnfrsf11b, Tnfsf9, Trib3, Trim15, Ttpa, Tubb2b, Txnrd1, Tyrobp, U90926, Ube2c, Ube2o,
Ubl7, Upf1, Upp1, Vat1, Vcam1, Vegfd, Vnn1, Vps35, Vps37b, Xylb, Zbed6, Zbtb12, Zbtb38, Zbtb39, Zbtb8a, Zcchc10, Zcchc3, Zcchc7, Zfand2a, Zfp119b, Zfp263, Zfp280b, Zfp429, Zfp51, Zfp513,
Zfp53, Zfp551, Zfp598, Zfp626, Zfp653, Zfp809, Zfp938, Zfp955b, Zfp958, Zfp960, Zyx

Study: GSE7957
